Gene list: Beta-Cells Gck Y214C Glucokinase GSE86949 1
Species: Mus musculus
Database: Enrichr library RNAseq Automatic GEO Signatures Mouse
Study: GSE86949
Set type: genes differentially expressed between conditions of a GEO RNA-seq study

Up-regulated or higher (250):
2310022B05Rik Aacs Abcc3 Acaca Acer2 Aen AI464131 Aldh1l2 Aldob Amph Ano3 Anxa10 Aqp4 Arrdc4 Atf3 Atp5mc2 Bach1 Bambi Bbs4 Bcl2a1b Bend5 Bhlhe40 Btbd8 C1qa C1qb
C1qc C3ar1 Ca15 Ccdc13 Ccl2 Ccng1 Cd63 Cd68 Cdkn1a Cebpd Clec7a Cox7a2l Ctsb Ctsd Cxcl16 Cybrd1 Ddhd2 Ddias Ddit3 Degs1l Dglucy Dlk1 Eda2r Eef1a1 Eef1g
Endou Eno1 Enpep Esr1 Fam107b Fas Fbp2 Fgf12 Gabrd Gadd45a Gapdh Gbe1 Gfod1 Glo1-ps Gm10275 Gm12191 Gm13394 Gm15500 Gm20547 GM20671 Gm4735 Gm5148 Gm6166 Gm7536 Gpi1
Gpnmb Gpr132 Gprin3 Gpx2 Gstm5 H2az1 Hectd2 Hes6 Hk3 Hmox1 Hycc1 Ifi30 Ifih1 Igf2bp1 Igfbp3 Igsf1 Impdh2 Inka2 Itgax Kcnab3 Kcng4 Kctd12 Kit Klf10 Klf6
Lgals3 Lgmn Lilrb4a Lilrb4b Lipa Lratd1 Lyz2 Mapt Mgarp Mid1ip1 Mmp12 Morc1 Mpeg1 Ms4a6b Ms4a6d Msr1 Ngfr Nphs1 Npm1 Nr1h4 Odad4 Orai2 Pcdh15 Pdk1 Perp
Pex5l Pfdn5 Pfkfb3 Pfkp Phgdh Phlda3 Pign Pitrm1 Pklr Pla2g7 Plin2 Plppr1 Plppr3 Ppp1r3c Prdx1 Prxl2a Psat1 Ptger3 Rab3c Rabggtb Rack1 Radx Ranbp6 Rbm3 Renbp
Rims2 Rnasel Rorc Rpl10 Rpl10a-ps1 Rpl12 Rpl15 Rpl15-ps3 Rpl17 Rpl21 Rpl22 Rpl23 Rpl24 Rpl27a Rpl30 Rpl31 Rpl32 Rpl34 Rpl34-ps1 Rpl35 Rpl36 Rpl36a Rpl37 Rpl37rt Rpl38
Rpl39 Rpl6 Rpl7 Rpl7a Rplp0 Rplp1 Rprml Rps10 Rps11 Rps12-ps3 Rps13 Rps15a Rps17 Rps18-ps5 Rps18-ps6 Rps19 Rps20 Rps23 Rps23-ps1 Rps24 Rps25 Rps27 Rps27l Rps27rt Rps3
Rps3a3 Rps4x Rps6 Rps8 Rps9 Rsph4a S100a10 S100a4 S100a6 Cd36 Scarf2 Scel Serpina3h Serpina3i Serpinb9 Slc11a1 Slc17a4 Slc19a2 Slc29a3 Slc2a4 Slc5a10 Slc7a11 Slc7a3 Smim24 Snx31
Sorcs2 St6gal2 Stab1 Stbd1 Stc2 Tbca Tent5d Tlr13 Tmed6 Tmem132b Tmem50a Tnn Lcp1 Trem2 Trib3 Trim58 Trp53inp1 Txnip Umodl1 Utp14b Vdac3 Zfas1 Zfp189 Zfp59 Zfp850

Down-regulated or lower (250):
Slc39a8, Rrp1b, Emilin1, Ghr, Ldlr, Atp8b2, Gm3724, Gale, Grip1, Epb41, Ivd, Amigo1, Cdcp1, Tmem38a, Smarca4, Fmo4, AU040320, Scnn1b, Zbtb40, Zdhhc12, Prkca, Atp13a2, Ppp1r3d, Aida, Ears2,
Gm43191, Edaradd, Abcb8, Eml3, Eif4g1, Csmd2, Cul7, Slc7a5, Sytl4, Ccdc162, Kcnn3, Arhgef17, Tyk2, Dmpk, Sgsm1, Derl2, Bcar1, Slc22a23, Myh14, Peg3, Paxip1, Flnb, Mims2, Tjp3, Sec16b,
Wdr90, Cad, Insrr, Ufl1, Akr1c14, Nacc1, Ppp6r2, Kcnh1, Abat, Atp4a, 6430548M08Rik, Ero1b, Hid1, Rassf10, Tdrd6, Ampd2, Rps6ka2, Rhobtb1, Pitpnm3, Fkbp1b, Itgad, Six4, Rapgef2, Usp20, Mtmr4,
Gm12397, Slc44a1, Mrps34, Bag2, Dap, Mrps12, Spock2, Ca10, Slc16a10, Tmcc2, Marchf9, Sv2a, Ap1b1, Gnat2, Msh5, Fam217b, Ccnd1, Ipo4, Klhl21, Phactr1, Derl3, Slc18a1, Atf6b, Gmppb, Hepacam2,
Vipr1, Gjd2, Anks1, Ankrd10, Gm16042, Mx1, Dnajc16, Gorasp2, Nkx6-1, Glp1r, Efemp1, Hapln4, Ube2o, Lrrn1, Pyroxd2, Cdhr1, Eva1b, Mafa, Ptger1, Zwilch, Tm4sf4, Gak, Bcat2, Stx5a, Rab3d,
Csad, Slc12a7, Gpr137b, Col27a1, Supt5, Larp1b, Abca7, Ddi2, Tmem63a, Sec24c, BC022687, Cntnap2, Cdk16, Oaf, Gaa, Klhdc4, Ints3, Pex11g, Atp2a2, Stxbp1, Ubr4, Limch1, Cbs, Dynll2, Parp1,
Nacad, Tmem215, Mrip-ps, Fitm2, Sfxn2, Trabd, Madd, Plpp5, Snph, Fads1, Men1, Syt13, Shc1, Klhl32, Cdon, Rad51ap2, Ins1, Meox1, Ubxn10, Cox6a2, Phf1, Rimkla, Usp35, Jup, Wfs1,
Sepsecs, Ripply3, Cep170b, Syp, Pomgnt1, Slc41a3, Fam171b, Rab6a, Bmp1, Ficd, Dnajc24, Meis3, Jag2, B630019K06Rik, Gpr161, Sdk2, Mapk8ip3, Rgs11, Agap3, G6pc2, Enox1, Apba1, Slc4a7, Ucn3, Nelfb,
Vil1, Abhd17c, Carm1, Pde5a, Pnpla6, Zfp516, Preb, Ap3d1, Keap1, Eef2k, Larp1, Ccm2, Gm20479, Dennd2d, Kcnh5, Loxl2, Slc28a2b, C2cd2l, BC003331, Slc2a1, Lgals12, Rbm10, Mns1, Hadh, Chic1,
Ttc39a, Araf, Slc6a17, Pnpo, Fpgt, Odf2, Llgl2, Atp13a1, Sfrp5, Pfkfb2, Slc6a6, Tmem231, Slc30a8, Spc25, Ppp1r37, Pi4k2a, Npr1, Tmem229b, Txlna, Fhdc1, Tspyl2, Zswim8, Kdm2b, Chil6, Kdr
